Organism: Homo sapiens
Source: Enrichr library RNAseq Automatic GEO Signatures Human
Set type: genes differentially expressed between conditions of a GEO RNA-seq study

Up-regulated or higher (250):
CLDN4, NLGN4X, MOB3B, LRRN1, WNT2B, SEMA6A, DPPA4, SMARCA2, NPFFR2, SCNN1A, MGAT4C, UNC13A, STOX2, CAVIN1, SEMA6B, CGN, EZR, HMCN2, CHML, ACHE, ATP8B1, RAB25, TMTC1, CACNG4, RYR2,
HHLA1, FAM131B, LYPD1, SEPTIN6, EPHB1, GPR176, SPARCL1, TYRO3, EFNA5, PCDH9, CAMKV, CSRP1, CDON, WSCD1, GABRB3, AZIN1, CLDN10, HMGA2, SAMD4A, ARHGAP8, NGFR, SNTB1, EBF2, SPATS2L, IGSF8,
PPP2R2B, PDGFA, CKMT1A, ATP1B2, CDH1, TRIM62, NTNG1, LMO4, PTCHD1, SYT7, NR2F2, FN1, RBPMS, GADD45B, GLB1L2, IGFBP3, MAGI1, TERF1, ID3, SYT6, IQSEC2, EPHB6, CPZ, OSBPL10, LAMA4,
CLU, FOXO4, ZFHX2, HERC5, CLIP2, HTR7, BICDL2, PTPRZ1, COCH, ZNF219, APELA, JUN, CCN2, PHC1P1, NPAS1, PRR36, OXGR1, GRHL2, LPL, ISYNA1, TUBA4A, BCAM, KCNK12, KRT7, VAT1L,
ERBB3, HMX1, FGF2, PTGIS, HSD3B2, CD24, IGDCC3, SYNGR1, GPC4, BNC2, GRIK5, TCF7L2, NREP, EPN3, PCDH18, DAPK1, BAIAP3, CADM1, FOXO1, PHC1, SHANK2, WWC1, BCL6, HOOK1, IGSF9,
CA8, TRERF1, TMEM59L, SOX3, MANEAL, FGD5, POU5F1, VASH2, SLC7A3, COBL, ASPNAT, FGFR3, CRABP1, AIG1, NRARP, SPTSSB, PARP8, TMSB4X, SALL3, GAS7, UGT8, EMILIN3, ERRFI1, TRBC2, MAL2,
TRNP1, TCF7L1, FZD5, VGLL3, CACNA1G, GULP1, WEE1, MMP23B, SOX2, FOXN3, PDGFB, COL26A1, NCAN, METRNL, RHOU, MTCL1, RELN, NUDT4, NBEA, PLXNC1, SERTAD4, IRF2BPL, LINGO1, EFNB2, SEMA3E,
ALOX5, SYT4, MYSM1, PALM2AKAP2, NAP1L3, ACADL, EML1, NMRK2, LRRN2, GRM4, CCN1, CD55, EPB41L4B, MTMR10, ADAMTS17, CDH6, KCNK13, HLA-DPB2, DTNA, MN1, RFLNA, PRKD1, GPR78, DRAXIN, COTL1,
DDAH1, HPGD, MDGA1, SMPDL3B, DOK5, NPPB, B2M, CALD1, TENT5B, KCNC3, ID4, VCL, DCLK1, PHLPP1, DMD, LRRC1, FAM20C, OGFRL1, ID1, ATP8A2, CA11, VLDLR, SEPHS1, SLC7A2, PLEKHG6,
PTPRF, FOXD3, MAD2L2, TPM1, EPAS1, B3GALT5, SALL2, SCAMP5, SPNS2, SLC22A23, GALNT7, ZSCAN10, RHPN1, CBLN1, CACNG5, SLC43A2, MUC3A, OBSL1, SDC2, PRDM14, RBM47, RABGAP1L, ZNF770, GALNT3, FHDC1

Down-regulated or lower (250):
ABTB2, ACKR3, ACOX3, ACSS3, ADAM19, AGL, ALDH2, ALPK2, AMIGO2, ANKRD55, ANPEP, ANTXR2, ANXA6, APCDD1, APLNR, APOBEC3C, APOBEC3G, APOL6, ARHGAP31, ARL4D, ARMH4, BACE1, BAG3, BAHCC1, BCAR3,
BMP2, BMP4, BMPER, C6orf132, CA12, CACHD1, CASD1, CCND3, CDH11, CDH2, CDK6, CDX2, CEP55, CER1, CFLAR, CGNL1, CNKSR3, COBLL1, COL5A1, COL5A2, COLEC12, CRIPTO, CYP1B1, CYP26A1, CYP27A1,
DAAM1, DCHS1, DKK1, DLC1, DNAJC15, DOCK4, DOK4, DUSP10, DUSP4, DUSP5, DYNC1I1, EFNB1, EGF, EGFLAM, ELL2, ENC1, EOMES, EPHA4, EPHB2, EPHB3, EVX1, F2R, FABP5, FAM222A, FAM89A,
FBLN2, FBN1, FBN2, FGF8, FMOD, FOXC1, FOXF1, FREM1, FST, FZD7, FZD8, GAD1, GADD45G, GATA4, GATA6, GCNT1, GNAL, GNB4, GPR55, GPR83, GRAP2, GREB1L, GRP, GYPC, HAPLN1,
HAS2, HECW2, HEY2, HOXA1, HOXA10, HOXB6, HOXB9, HS3ST1, HS3ST3A1, HS3ST3B1, IER3, IER5, IFI16, IGFBP4, IGSF3, IL13RA1, IRX3, ISM1, ITGA5, ITGA9, ITPRID2, JCAD, KCNH5, KDM6B, KDM7A,
KIF21B, KIFC3, KLF5, KLF8, L1CAM, LEF1, LGR5, LHX1, LIFR, LIPG, LIX1, LIX1L, LPGAT1, LPIN1, LRIG3, LRRC2, LYPD6, LZTS1, MACROH2A1, MACROH2A2, MAGEB17, MAN1A1, MAP1B, MATN3, MCC,
MCF2L2, MEIS3, MEX3B, MFAP4, MIXL1, MLLT6, MSX1, MYO10, MYO1B, MYO5B, NCAM1, NETO2, NKD1, NR0B1, NRCAM, NRP1, NRP2, NTN1, NTRK1, OTX2, P3H2, PCBP4, PCDH17, PDGFRA, PEG10,
PENK, PGM1, PHC2, PIK3R1, PITX2, PKM, PLEKHA6, PLEKHA7, PLXNA2, POU2AF1, PREX1, PROB1, PRTG, PSTPIP2, RASSF10, RBM24, RCBTB2, RCSD1, RDX, RGS5, RIMBP2, RNF24, ROR2, SEMA5A, SERINC5,
SERPINE2, SETBP1, SH3PXD2A, SHISA6, SLC35A3, SLC36A1, SLC71A1, SLCO2A1, SLPI, SNAI1, SNHG33, SOCS3, SP5, SP6, SRC, ST3GAL1, ST8SIA4, STC1, STRA6, SULF2, TBX3, TCF7, TEAD1, TIPARP, TMEM131,
TMEM185A, TMEM98, TMOD1, TNC, TNFSF9, TNRC18, TNS2, TP53BP2, TRABD2B, TRAC, TRPA1, USP3, VAMP7, VENTX, VIM, WNT3, WNT5A, WNT5B, ZC3HAV1, ZEB2, ZFY, ZIC3, ZNF516, ZNF521, ZSWIM5

Gene set: H1 Iwp2 Day2 Early GSE134910 1
Study: GSE134910
